Organism: Mus musculus
Source: Enrichr library HDSigDB Mouse 2021
Set type: gene signatures collected for Huntington's disease research
Resource: https://www.hdinhd.org/

Genes (1424):
Aaas, Abca1, Abcb7, Abcb9, Abcc8, Abcf2, Abhd12, Abhd14b, Abi2, Abl2, Ablim1, Acad8, Acadsb, Acbd3, Acbd6, Ache, Acly, Aco2, Acsl1, Acsl3, Acsl4, Acsl6, Actb, Actc1, Actn1,
Actn2, Actn4, Actr1a, Actr6, Adam22, Adap1, Adat1, Adck1, Add1, Add2, Adgrb3, Adk, Aebp2, Afg1l, Afg2a, Agap3, Agfg1, Ago2, Agtpbp1, Ahcyl1, Ahsa1, Ahsg, Aifm1, Aig1, Akap7,
Akr1b7, Alad, Alb, Aldh18a1, Aldh2, Aldh3a2, Aldh6a1, Alkbh4, Alox5ap, Als2, Alyreffm7, Ambp, Amfr, Ammecr1, Anapc1, Angel2, Ank2, Ank3, Ankrd17, Ankrd28, Anks1b, Anks3, Ano10, Anp32a, Anpep,
Antxr2, Ap3d1, Apba3, Apex1, Aplp1, Apoa1, Apoe, App, Appl1, Aqp4, Araf, Arb2a, Arf5, Arf6, Arfgap2, Arfip2, Arhgap21, Arhgap39, Arhgdia, Arhgef12, Arhgef2, Arid3a, Arih1, Arl2bp, Arl6ip5,
Armc1, Armcx1, Arpc3, Asb13, Asb3, Asf1b, Asns, Atad5, Atcay, Ate1, Atg2b, Atp1a1, Atp1a2, Atp1b2, Atp2a1, Atp2b1, Atp2b4, Atp6v0a1, Atp6v0a4, Atp6v0c, Atp6v1a, Atp6v1b1, Atp6v1b2, Atp6v1e1, Atp6v1e2,
Atp6v1g2, Atrx, B3galt5, B3gat3, B4galt4, Baalc, Babam2, Baiap2, Baiap3, Basp1, Bax, Bcam, Bcap31, Bcas3, Bcl2l13, Bclaf1, Birc6, Blvra, Bmp4, Brd1, Brk1, Brms1, Brsk2, Bsn, Btbd8,
C2cd2l, C3, Cab39l, Cables2, Cacng2, Cacng3, Cactin, Cad, Cadm2, Cadm4, Calb1, Calm1, Calm2, Calm3, Caly, Camk1d, Camk2d, Camk2n2, Cand1, Canx, Cap2, Capn2, Capza2, Capzb, Carhsp1,
Cars2, Cask, Caskin1, Castor1, Castor2, Cbx3, Ccar2, Ccdc149, Ccdc177, Ccdc187, Ccdc92b, Ccsap, Cct3, Cct6b, Cd164, Cd274, Cd302, Cd34, Cd86, Cdc20, Cdc37, Cdc37l1, Cdc42, Cdc42se2, Cdc45,
Cdh13, Cdh22, Cdin1, Cdk16, Cdk20, Cdk4, Cdk6, Cdkn1b, Cds1, Celf2, Celsr3, Cenph, Cenpu, Cep112, Cep63, Cep89, Cers1, Cers2, Cfap45, Cfap97d1, Chaf1a, Chaf1b, Chchd6, Chga, Chgb,
Chic2, Chmp5, Chrna2, Chrna4, Chrna6, Chst1, Chst14, Chtop, Ciao1, Ciapin1, Cisd1, Clasp1, Cldn11, Cldnd1, Clec7a, Clip3, Clmn, Clstn1, Clu, Clvs1, Cmc2, Cmpk1, Cmss1, Cmtm7, Cmtr1,
Cnih4, Cnksr2, Cnp, Cnpy2, Cnrip1, Cntn3, Cntn4, Coa5, Commd9, Comp, Cops5, Cops8, Coq10a, Coq8a, Coq9, Coro2a, Coro2b, Cotl1, Cox5b, Cox6a1, Cp, Cplx1, Cpne7, Crat, Creg1,
Creld1, Creld2, Crip1, Crk, Crtc3, Cryz, Csad, Csk, Csnk1a1, Csnk1g3, Csnk2b, Cspg5, Csrp1, Cst3, Ctbp1, Ctbp2, Ctnnbl1, Ctnnd2, Cttn, Cwf19l1, Cx3cl1, Cx3cr1, Cyb5b, Cyb5r1, Cyc1,
Cyp20a1, Cyp2s1, Cyria, Cyrib, Cyth2, Czib, Dag1, Dazap2, Dbn1, Dbnl, Dbt, Dcaf11, Dcaf17, Dcaf7, Dcakd, Dcph1, Dctn1, Dcun1d2, Dcx, Ddah2, Ddb1, Ddi2, Ddx17, Ddx19a, Deaf1,
Decr1, Dennd10, Dennd1a, Dennd6b, Deptor, Det1, Dgkb, Dgke, Dgki, Dguok, Dhrs1, Dhrs4, Dhrs7, Dhx15, Dhx33, Dhx34, Diaph3, Dlat, Dld, Dlg1, Dlg3, Dlgap1, Dlgap2, Dlgap4, Dmac2l,
Dmgdh, Dnaaf1, Dnaja2, Dnaja3, Dnajb7, Dnajc5, Dnajc6, Dnal1, Dnm1l, Dnm3, Dnpep, Dnph1, Dpf1, Dpysl2, Dpysl4, Dpysl5, Dram1, Drc7, Drg2, Dsp, Dst, Dstn, Dtd1, Dtwd1, Dync1i2,
Dynll1, Dynll2, Dynlt3, Ebag9, Eci3, Eef1a2, Eef1b2, Eef1d, Eef1g, Efemp2, Efhd1, Ehd3, Ehmt2, Eid2, Eif1, Eif2b1, Eif3c, Eif3d, Eif4a1, Eif4h, Eif6, Elavl3, Elf2, Elf3, Elmo3,
Elmod1, Elovl7, Elp4, Elp5, Elp6, Emc3, Emx1, Enpp2, Epb41l1, Epb41l3, Epha3, Epha4, Epha7, Ephb2, Epn3, Ermn, Ermp1, Esd, Evi5, Ewsr1, Exo5, Exoc1, Exoc2, Exoc4, Exog,
Ezr, Fabp3, Fabp5, Fads2, Fah, Fahd1, Faim2, Fam107b, Fam114a2, Fam120a, Fam131b, Fam162a, Fam171a1, Fam81a, Fastkd1, Fbp1, Fbp2, Fbxl16, Fbxl6, Fbxo25, Fbxw4, Fcho2, Fgf1, Fhl2, Fkbp1a,
Fkbp3, Fkbp7, Fktn, Flot1, Fmn2, Fmo1, Fnbp4, Foxp4, Frmd6, Frrs1l, Fscn1, Fsip1, Fstl5, Fuom, Fus, Fut8, Fxn, Fxyd7, Fzd1, G3bp1, Gabbr2, Gabra1, Gabrd, Gabrg1, Gabrg2,
Galnt6, Gap43, Gapvd1, Garre1, Gas7, Gatd1, Gbgt1, Gbp2b, Gch1, Gclc, Gcn1, Gdap1, Gdap1l1, Gdpd2, Gfm1, Gfod1, Ggct, Gk2, Glcci1, Gldc, Glo1, Glrx, Gls, Glul, Gna14,
Gnai1, Gnai3, Gnal, Gnas, Gnat2, Gnb2, Gnb4, Gne, Gng10, Golga1, Golgb1, Gon4l, Gon7, Gpc1, Gpd1, Gpm6a, Gpr155, Gpr162, Gprin1, Gpsm1, Gramd1b, Grb2, Gria3, Gria4, Grid1,
Grik2, Grik3, Grk2, Gse1, Gsg1l, Gsk3b, Gskip, Gsn, Gsta13, Gstm2, Gstz1, Gtf2a1, Gtf2e1, Gtf2h3, Gys1, H2ax, Habp4, Hacd2, Hagh, Hbp1, Hcn2, Hdgf, Hdhd3, Heatr3, Hebp1,
Hibch, Hic2, Hif1an, Hint2, Hip1r, Hipk3, Hivep2, Hmgb1, Hmgb2, Hmgcs1, Hmgcs2, Hmox1, Hnrnpa0, Hnrnpa1, Hnrnpa2b1, Hnrnpa3, Hnrnpdl, Hnrnpf, Hnrnph2, Hnrnpk, Hnrnpll, Hnrnpu, Homer1, Hook3, Hpcal4,
Hrg, Hs6st2, Hsbp1, Hsdl1, Hsp90aa1, Hspa12a, Hspa12b, Hspa2, Hspb1, Icam5, Ift43, Ift46, Igbp1, Igfbp7, Igsf5, Igsf8, Il6st, Immt, Ing1, Inip, Inpp4a, Ints10, Ints7, Iqcb1, Isy1,
Itgav, Itgb1, Itpa, Itpka, Itsn1, Itsn2, Kank4, Kat7, Katnal2, Kcnd1, Kcnd2, Kcnip3, Kcnj10, Kcnj2, Kcnj4, Kcnma1, Kctd10, Kctd4, Kctd6, Kdg4, Kdm7a, Khk, Kif21a, Kif2b, Kif9,
Kifbp, Kirrel2, Klf13, Klhl25, Klhl35, Klkb1, Knop1, Krt25, Krt81, Krt83, Kyat1, L1cam, L2hgdh, Lage3, Lamp2, Lasp1, Lat2, Ldb3, Ldha, Letmd1, Lgals1, Lgalsl2, Lgi1, Lin7a, Lmbrd2,
Lmna, Lmnb1, Lmnb2, Lonrf3, Loxl3, Lpar1, Lratd1, Lrba, Lrrc46, Lrrc57, Lrrc8d, Lrrfip2, Lsm12, Lsm4, Ltv1, Lxn, Ly6g6e, Ly6h, Lynx1, Lyrm4, Lyst, Lzts1, M6pr, Macf1, Mad2l1bp,
Mafk, Mageh1, Maip1, Maml2, Manf, Maoa, Maob, Map1a, Map2, Map2k7, Map3k1, Map3k15, Map3k4, Mapk15, Mapk8ip3, Mapkapk5, Mapre3, Mapt, Marchf7, Marchf8, Mark4, Mars2, Mcee, Mcemp1, Mcm4,
Mdh2, Me2, Mecr, Mef2a, Mesd, Mettl3, Mfsd2a, Mfsd6, Mga, Mgme1, Mical3, Mink1, Mki67, Mlec, Mlf1, Mllt3, Mmachc, Mob3a, Mob3c, Mob4, Mocos, Mog, Mospd2, Mpc2, Mpdu1,
Mpdz, Mplkipl1, Mpp2, Mprip, Mrnip, Mrpl12, Mrpl13, Mrpl16, Mrpl21, Mrpl24, Mrpl41, Mrpl55, Mrps10, Ms4a7, Msra, mt-Atp8, mt-Co2, mt-Nd3, Mt3, Mtarc2, Mtch1, Mtch2, Mtmr1, Mvb12a, Myadm,
Myef2l, Myh10, Myh6, Myl12b, Myl3, Myl6b, Myo1d, Myo5a, Myom1, Naa10, Naa16, Naa35, Nab2, Nadk2, Nae1, Nans, Nap1l4, Napa, Naxd, Nbea, Ncam1, Ncam2, Ndrg1, Ndufa1, Ndufa10,
Ndufa3, Ndufaf2, Ndufaf4, Ndufb4, Ndufb5, Ndufb7, Ndufb8, Ndufs7, Ndufv2, Ndufv3, Necab3, Nedd4, Nefm, Nemf, Neu1, Nfam1, Ngb, Ngef, Nhlrc1, Nhsl2, Nipa2, Nipal1, Nit1, Nln, Nme2,
Nmt1, Npepl1, Nptn, Nrbp2, Nsf, Nsfl1c, Nt5c, Nt5dc3, Ntrk2, Nucb1, Nucb2, Nudt10, Nudt16, Nudt22, Nudt3, Numa1, Nup160, Nup54, Nxt1, Odf2, Oga, Ogfrl1, Ola1, Olig1, Olr1,
Osbpl10, Osbpl11, Osbpl1a, Osbpl3, Osbpl8, Oscp1, Ostf1, Otof, Otud1, Otulin, Oxa1l, P3h4, Pabpc1, Pacc1, Padi4, Pak2, Pak3, Palld, Pan2, Pard6g, Parl, Pbp2, Pcbp3, Pcdh1, Pcif1,
Pcm1, Pcmtd1, Pcp4, Pcp4l1, Pcsk1, Pcsk1n, Pcyt1b, Pcyt2, Pdcd10, Pde1a, Pde7a, Pdk1, Pdp1, Pdpk1, Pdpr, Pdxk, Pef1, Pet117, Pex11b, Pex5l, Pfkfb4, Pfn1, Pgam2, Pgap1, Pgd,
Pgp, Phactr1, Phb2, Phf5a, Phka1, Phkb, Phospho2, Phpt1, Phyhd1, Phyhip, Phyhipl, Pi4k2a, Pik3c3, Pik3r1, Pin1rt1, Pinx1, Pip5k1c, Pitpnm2, Pkm, Plaa, Plcl1, Plekha3, Plekha7, Plod1, Plpp2,
Plppr4, Plxdc1, Pmepa1, Pmm2, Pmpca, Pnpo, Pold4, Polr1d, Polr3b, Pon1, Pou3f4, Ppfia1, Ppia, Ppil2, Ppm1a, Ppm1e, Ppp1cc, Ppp1r12a, Ppp1r14bl, Ppp1r16a, Ppp1r1a, Ppp1r9a, Ppp1r9b, Ppp2r2a, Ppp2r5c,
Ppp3ca, Ppp3cb, Ppp6r2, Prcc, Prdx3, Prdx5, Prdx6, Prepl, Prkcd, Prkcsh, Prkn, Prmt1, Prmt8, Prodh, Proser1, Prpf31, Prpf8, Prpsap2, Prr15, Prrc2c, Prrt1, Prrt2, Psip1, Psma6, Psmb1,
Psmc1, Psmc4, Psmc5, Psmd11, Psmd2, Psmd3, Psmd5, Psmd8, Psmd9, Psme2, Psme3, Psmg1, Pspc1, Ptk2b, Ptma, Ptpmt1, Ptprn2, Ptprs, Ptprt, Ptrhd1, Pura, Pygm, Pym1, Qser1, Rab11a,
Rab11fip2, Rab11fip5, Rab23, Rab26, Rab27a, Rab27b, Rab33a, Rab35, Rab36, Rab5a, Rabggta, Rac3, Rad1, Rad18, Rad9a, Ranbp1, Ranbp3, Ranbp6, Rangap1, Rap2b, Rapgef3, Rapgef4, Rarres2, Rasa3, Rasgef1b,
Rasgef1c, Rb1cc1, Rbm14, Rbm22, Rbm4, Rbm4b, Rbms1, Rbmxl1, Rbmxl2, Rbp2, Rbx1, Rcn2, Reep1, Reep2, Reep5, Rel, Rell2, Retreg2, Rffl, Rgl1, Rhbdf1, Rhebl1, Rhob, Rhoh, Rhoj,
Rhot1, Ric8a, Rims1, Rit2, Rita1, Rmdn3, Rnasel, Rnf141, Rnf187, Rnf214, Rnft1, Rock2, Ropn1l, Rp2, Rpain, Rph3a, Rpl10-ps3, Rpl10l, Rpl15, Rpl23, Rpl28, Rpl31, Rpl32, Rpl37a, Rpl38,
Rplp1rt, Rplp2-ps1, Rpn2, Rps10, Rps16, Rps2, Rps20, Rps23, Rps28, Rps3, Rps6, Rps7, Rrp8, Rsrc1, Rtn3, Rtn4, Rtp4, Rufy2, Rundc1, Runx1, Ruvbl1, Rxrb, S100a10, S100a14, S100b,
Sack1d, Sacs, Sall3, Sar1a, Sardh, Scamp1, Scamp3, Scfd1, Scg2, Scg5, Scrn1, Scyl2, Sdc3, Sdcbp, Sde2, Sdhaf1, Sdr39u1, Sec13, Sec14l5, Sec22b, Sec23a, Sec23b, Sec31a, Sec61b, Sec62,
Seh1l, Sema6a, Septin3, Septin9, Serac1, Serbp1, Serpinc1, Serpine2, Sestd1, Set, Sez6l, Sf1, Sf3a2, Sf3b5, Sfpq, Sfr1, Sfswap, Sgcd, Sgms2, Sgta, Sh3bgrl2, Sh3bgrl3, Sh3bp1, Sh3bp5, Sh3gl2,
Shisa5, Shroom2, Sik3, Sipa1l1, Sirpa, Slain1, Slc12a4, Slc12a9, Slc17a8, Slc1a2, Slc20a1, Slc22a4, Slc22a5, Slc24a2, Slc25a14, Slc25a19, Slc25a23, Slc25a25, Slc25a3, Slc27a1, Slc2a5, Slc30a3, Slc35a3, Slc35b1, Slc35b2,
Slc39a12, Slc40a1, Slc4a10, Slc4a7, Slc6a3, Slc6a9, Slc8a2, Slit2, Slitrk1, Slurp2, Smad2, Smad9, Smarcb1, Smc5, Smcr8, Smg6, Smpx, Sms, Snap25, Snap29, Snap91, Snca, Sncb, Snph, Snrpb,
Snrpd3, Snrpn, Snx1, Snx14, Snx33, Sorl1, Spag6l, Sparcl1, Spatc1l, Sphkap, Sppl3, Spred2, Sptan1, Sptbn1, Sptbn2, Sqor, Srcin1, Srebf1, Srgap2, Srl, Srp14, Srp19, Srrm2, Srsf10, Srsf2,
Srsf3, Ssb, Ssr1, Sst, St3gal5, St6galnac4, Stag1, Stat1, Stau1, Stk32b, Stk32c, Stk39, Stmn1, Stmn2, Strn3, Stum, Stx12, Stx1a, Stx1b, Stx7, Stxbp3, Suclg2, Sumo3, Sun1, Surf4,
Sv2c, Svop, Sympk, Syn2, Syngr3, Synj2, Synpo, Synrg, Syt10, Syt11, Syt9, Tacc3, Taf2, Tanc2, Tango2, Tars2, Tbc1d25, Tbl3, Tbp, Tbpl2, Tcea1, Tceal5, Tcp1, Tekt1, Tekt3,
Tenm4, Terf2ip, Tex264, Tfg, Tfrc, Tgm2, Them4, Thoc1, Thrap3, Thsd4, Thyn1, Timcc, Timm10, Timm44, Timm50, Timmdc1, Tlcd4, Tle5, Tlr2, Tlr6, Tmed7, Tmem106b, Tmem121b, Tmem132b, Tmem176a,
Tmem179b, Tmem256, Tmem50a, Tmem62, Tmem9b, Tmod2, Tmpo, Tmsb10, Tmsb15a, Tmsb4x, Tmtc1, Tmx1, Tob2, Tom1l2, Tomm34, Tph2, Tpm1, Tpmt, Tpr, Traf6, Trap1, Trappc2b, Trappc5, Trappc9, Tril,
Trim2, Trim27, Trip12, Trmt6, Trnt1, Trpc5, Trrap, Tsc1, Tsc22d3, Tsfm, Tspan2, Tsr2, Ttbk1, Ttc19, Ttc32, Ttc38, Ttc39c, Ttc8, Ttc9b, Ttc9c, Ttyh1, Tub, Tubal3, Tubb1, Tubb3,
Tubb4a, Tubg1, Tubgcp5, Twsg1, Txn2, Txndc17, Txnrd1, Txnrd2, U2af1, U2af1l4, Uba6, Ubac1, Ube2j1, Ube2l3, Ube2o, Ubl3, Ubqln2, Ubtd2, Ubxn7, Uchl1, Uchl5, Ufm1, Ufsp2, Uggt2, Ulk2,
Umps, Upf1, Uqcc2, Uqcr11, Uqcrc1, Uqcrfs1, Uqcrh, Urod, Uso1, Usp11, Usp14, Usp4, Usp46, Usp47, Usp7, Usp9x, Vamp2, Vamp4, Vapa, Vat1, Vcan, Vdac2, Vezf1, Vgf, Vgll4,
Vipas39, Vps13a, Vps26a, Vps33a, Vps33b, Vps35, Vps35l, Vta1, Vti1b, Vtn, Wars2, Wasf1, Wasf3, Washc4, Washc5, Wasl, Wbp2, Wdr13, Wdr33, Wdr53, Wdr70, Wdr91, Wdsub1, Wnk1, Wnk4,
Wrap73, Wwtr1, Xpnpep1, Xpot, Yars2, Ybx1, Yes1, Yme1l1, Ypel1, Yrdc, Ythdc2, Ywhab, Ywhae, Ywhag, Ywhah, Zbed3, Zbtb22, Zbtb32, Zcchc10, Zcchc12, Zcrb1, Zdhhc5, Zhx3, Zmat4

Gene list: Differentially Expressed Soluble Proteins In Cerebral Cortex Of 8 Wk R6/2 Mice PXD004973
